Organism: Homo sapiens
Source: Harmonizome dataset Tahoe Therapeutics Tahoe 100M Perturbation Atlas
Set type: drug perturbation
Association: gene-drug perturbation associations by differential expression of gene following drug perturbation
Measurement: gene expression by RNA-seq

Increased expression (100):
CDH10, UACA, PHIP, CTNNA2, PGAP1, TSC22D2, SAMD4A, ADGRL3, RASAL2, FNDC3B, ERBB4, GALNTL6, BACH2, H1-0, TOP2A, STRN3, UBR5, VPS13B, TENM3, RAB3GAP1, RERE, COL11A1, N4BP2L2, RBMS3, PICALM,
NEBL, FBXO11, PCLO, CHD1, WAC, ATXN2, ADAM9, RALGAPA1, PABPC1, LRRC4C, MBD5, PLEKHG1, AKAP9, HS3ST5, NR6A1, WWC2, ZNF638, ADGRV1, LYST, SMURF2, HERC4, ASH1L, SNX6, SIPA1L3, TENM2,
UTRN, TRPS1, SLC44A5, PLS3, MRPS30, LHFPL6, P4HA1, RAPGEF2, ZMYM2, ROBO2, NCOA2, TRIO, RREB1, ATXN1, RABGAP1L, IGF2BP3, MAML2, DYNC2H1, PLPP1, SRRM1, SOX5, SETD5, DDAH1, PRR16, PRAG1,
SEMA3C, PRRC2C, PPP6R3, SLK, SHPRH, KMT2A, RFX3, PRTG, TLK2, ADGRL2, TCF12, PDIA6, HS2ST1, ARID1B, ZC3H15, NFIB, METAP2, ATF7IP, TMOD3, PTPN12, CDC42BPA, HCN1, KDM6A, EIF4G3, CFL2

Decreased expression (100):
- VIM (vimentin)
- RPS16 (ribosomal protein S16)
- TMSB10 (thymosin beta 10)
- HSPA5 (heat shock protein family A (Hsp70) member 5)
- HNRNPA2B1 (heterogeneous nuclear ribonucleoprotein A2/B1)
- GAPDH (glyceraldehyde-3-phosphate dehydrogenase)
- RPLP1 (ribosomal protein lateral stalk subunit P1)
- RPS27A (ribosomal protein S27a)
- ACTG1 (actin gamma 1)
- RPS8 (ribosomal protein S8)
- RPS6 (ribosomal protein S6)
- TPT1 (tumor protein, translationally-controlled 1)
- RPL26 (ribosomal protein L26)
- HSPD1 (heat shock protein family D (Hsp60) member 1)
- RPL35A (ribosomal protein L35a)
- COL3A1 (collagen type III alpha 1 chain)
- PTMA (prothymosin alpha)
- UPP1 (uridine phosphorylase 1)
- RPS19 (ribosomal protein S19)
- RPL37 (ribosomal protein L37)
- RPL23 (ribosomal protein L23)
- RPL5 (ribosomal protein L5)
- ATP5F1B (ATP synthase F1 subunit beta)
- RPL37A (ribosomal protein L37a)
- RPL19 (ribosomal protein L19)
- AHNAK (AHNAK nucleoprotein)
- RPS12 (ribosomal protein S12)
- TMSB4X (thymosin beta 4 X-linked)
- RPL7 (ribosomal protein L7)
- ANXA2 (annexin A2)
- EIF1 (eukaryotic translation initiation factor 1)
- ELF2 (E74 like ETS transcription factor 2)
- RPL12 (ribosomal protein L12)
- RPS25 (ribosomal protein S25)
- IMMP2L (inner mitochondrial membrane peptidase subunit 2)
- MDK (midkine)
- RPLP2 (ribosomal protein lateral stalk subunit P2)
- RPS13 (ribosomal protein S13)
- SEMA3D (semaphorin 3D)
- OLA1 (Obg like ATPase 1)
- NR2F1 (nuclear receptor subfamily 2 group F member 1)
- HNRNPH1 (heterogeneous nuclear ribonucleoprotein H1)
- TPR (translocated promoter region, nuclear basket protein)
- UBB (ubiquitin B)
- MKI67 (marker of proliferation Ki-67)
- RPL31 (ribosomal protein L31)
- HSP90AB1 (heat shock protein 90 alpha family class B member 1)
- CAVIN1 (caveolae associated protein 1)
- FAF1 (Fas associated factor 1)
- HSP90B1 (heat shock protein 90 beta family member 1)
- HNRNPL (heterogeneous nuclear ribonucleoprotein L)
- HMGB2 (high mobility group box 2)
- RPL11 (ribosomal protein L11)
- ZEB2 (zinc finger E-box binding homeobox 2)
- ACTN4 (actinin alpha 4)
- S100A10 (S100 calcium binding protein A10)
- RPS20 (ribosomal protein S20)
- MYL12B (myosin light chain 12B)
- RPS29 (ribosomal protein S29)
- RPS10 (ribosomal protein S10)
- ANKRD33B (ankyrin repeat domain 33B)
- COL5A2 (collagen type V alpha 2 chain)
- SERBP1 (SERPINE1 mRNA binding protein 1)
- RPS21 (ribosomal protein S21)
- FOXP2 (forkhead box P2)
- SRP14 (signal recognition particle 14)
- PPP1R15A (protein phosphatase 1 regulatory subunit 15A)
- DSTN (destrin, actin depolymerizing factor)
- SRP72 (signal recognition particle 72)
- OAZ1 (ornithine decarboxylase antizyme 1)
- CALM2 (calmodulin 2)
- RPS4X (ribosomal protein S4 X-linked)
- RPS2 (ribosomal protein S2)
- HMGB1 (high mobility group box 1)
- UQCRB (ubiquinol-cytochrome c reductase binding protein)
- RPS24 (ribosomal protein S24)
- RPLP0 (ribosomal protein lateral stalk subunit P0)
- RPL9 (ribosomal protein L9)
- NACA (nascent polypeptide associated complex subunit alpha)
- RPL30 (ribosomal protein L30)
- GNAS (GNAS complex locus)
- FTL (ferritin light chain)
- BAZ1A (bromodomain adjacent to zinc finger domain 1A)
- RPL28 (ribosomal protein L28)
- ID1 (inhibitor of DNA binding 1)
- YBX1 (Y-box binding protein 1)
- RPL7A (ribosomal protein L7a)
- SLC5A3 (solute carrier family 5 member 3)
- MDN1 (midasin AAA ATPase 1)
- YES1 (YES proto-oncogene 1, Src family tyrosine kinase)
- GNB1 (G protein subunit beta 1)
- CALR (calreticulin)
- RPS17 (ribosomal protein S17)
- SQSTM1 (sequestosome 1)
- POMP (proteasome maturation protein)
- RPL38 (ribosomal protein L38)
- APP (amyloid beta precursor protein)
- SLC38A1 (solute carrier family 38 member 1)
- RPL36 (ribosomal protein L36)
- UBA52 (ubiquitin A-52 residue ribosomal protein fusion product 1)

Set: APTO-253_NCI-H661
APTO-253 perturbation in NCI-H661 cell line (Tahoe Therapeutics)
